STAT3 SIRNA MDAMB468 HUMAN GSE85579 RNASEQ UP
Homo sapiens, ChEA3 benchmark signatures

Content: genes that go up after a single transcription factor is knocked out, knocked down or overexpressed (GEO study)

Genes (358):
ABCD1, ABHD8, ABL2, ACTB, ACTG1, ACTN1, ACTN4, ADAR, ADGRL1, ADIPOR1, ADORA2A, AGFG2, AHNAK, AKIRIN1, AKR1B1, ALDH1A3, ALDOA, ALPP, ANKRD11, ANKRD12, ANKRD13A, ANXA1, ANXA3, AP2A1, ARFGEF1,
ARHGAP23, ARHGAP29, ARHGAP32, ARHGAP35, ARHGEF12, ARHGEF34P, ARL4C, ARL6IP1, ARPC5, ASXL1, ATF4, ATL3, ATMIN, ATP1A1, ATP1B1, AZIN1, BCAR1, BCAR3, BCL2L1, BCL9L, BCR, BRD4, BRWD1, BZW1, CAB39,
CALD1, CALM1, CALM2, CALR, CAMK2G, CANT1, CAP1, CAPN1, CAPN2, CAV1, CAVIN1, CCN1, CCNI, CD44, CDC42EP3, CENPF, CEP170B, CFL1, CHD3, CHD4, CKAP5, CLDN1, CLIC1, CMIP, CNN2,
CNN3, COL5A2, COTL1, CRIM1, CRYBG1, CSNK1D, CSRP1, CTNNA1, CTNND1, CYTH3, DDAH1, DEK, DIAPH1, DLG5, DNAJB1, DNAJB6, DNPEP, DST, DSTN, DTX4, DYNC1H1, ECT2, EEF1A1, EEIG1, EHD1,
EIF2S2, EIF5, ELL2, EPAS1, EPCAM, EPHA2, EPPK1, EVPL, EXOC5, EZR, FARP1, FAT1, FBLN1, FLII, FLNB, FOXM1, FTH1, GAB2, GADD45A, GALNT3, GAPDH, GARS1, GET4, GIPC1, GJA5,
GJB3, GLS2, GLUL, GM2A, GNAS, GNE, GRAMD2B, GSE1, GSPT1, HDGF, HERC4, HIVEP2, HMGA1, HNRNPA2B1, HNRNPAB, HNRNPUL1, HOOK1, HPCAL1, HSP90AA1, HSPA1A, HSPA1B, HSPA5, HSPB1, HSPH1, HTATSF1,
HUWE1, IDS, IER3, IFRD1, IGFBP5, ILF2, INF2, IQGAP1, IRS2, ISYNA1, ITGA2, ITGA3, ITGB8, ITPRID2, JUP, KDM2A, KIF3C, KIF4A, KITLG, KLF6, KMT2A, KMT2C, KPNA2, KPNA4, KPNB1,
KRT18, KRT7, KRT8, KRT81, LASP1, LRATD2, LRRK1, MACF1, MALT1, MAP2K1, MAP3K5, MAP7D1, MAPK1, MBNL2, MELK, MET, MGAT4B, MGLL, MGP, MICALL1, MKI67, MTSS2, MYL12A, MYL12B, MYO18A,
MYO1E, MYO9B, NBPF14, NCEH1, NCK2, NCKAP1, NCOA4, NDST1, NEDD9, NETO2, NEURL3, NF2, NFIC, NHSL3, NIBAN2, NKX1-2, NQO1, NR2F6, NRDC, NSFL1C, NUCKS1, NUMA1, OAZ1, OGDH, OGT,
PACS1, PAFAH1B2, PCBP1, PCDH1, PCNA, PDLIM1, PEA15, PEG10, PERP, PFN1, PHLDA1, PIEZO1, PIK3R3, PINK1, PITX1, PKM, PLEC, PLS3, PPIA, PPME1, PPP1CA, PPP1R18, PPP2CA, PPT1, PRRC2B,
PRRG4, PSMB2, PSMD2, PTMA, PTTG1IP, QSOX1, RAB6A, RABL6, RAD23B, RALBP1, RANBP9, RANGAP1, RAPGEF1, RASA1, RCAN1, RHOA, RIPOR1, RNF10, RNF144B, RPL15, RPS7, RRM2, RTN4, RUSC2, S100A10,
S100A11, S100A6, SACK1H, SAMD4B, SBF1, SEC14L1, SEC61G, SEPTIN9, SERBP1, SERPINB7, SF3B2, SFPQ, SHCBP1, SHROOM3, SIPA1L3, SLC1A5, SLC2A1, SLC3A2, SLC5A3, SLC6A9, SLC7A5, SLCO4A1, SMC4, SMG5, SMPD4,
SOX4, SPECC1L, SPINT2, SPIRE1, SPTAN1, SQSTM1, STARD7, STMN1, TACSTD2, TAX1BP1, TBC1D1, TCHH, TCP1, TEAD1, TESK1, TET3, TFDP1, TFG, TIMP2, TIMP3, TJP2, TLE4, TLN1, TMBIM1, TMSB4X,
TNRC18, TOP1, TOP2A, TPBG, TPD52L1, TPM1, TPM3, TPM4, TPT1, TPX2, TRIB3, TRIO, TSC22D3, TUBA1B, UBASH3B, UBC, UBE2H, UBL4A, UBR4, UCP2, UPF1, USP24, USP53, VCP, VEGFA,
VGLL1, VOPP1, WASF2, YAP1, YWHAB, YWHAQ, ZFR, ZSWIM4
